NFYA KD MOUSE GSE56838 CREEDSID GENE 1341
Mus musculus, Enrichr library TF Perturbations Followed by Expression

Study: GSE56838
Set type: genes differentially expressed after knockdown, knockout, mutation or overexpression of the named gene
Resource: http://www.ncbi.nlm.nih.gov/geo/

Up-regulated or higher (205):
Ets1 Grip1 Phldb2 Phlda3 Ptbp2 Taf7l Kcnk2 Pdlim7 Capn3 Tulp4 Id4 Cdkn2b Vnn1 Cpeb2 Lrrc75a Rbm46 Clu Socs5 Gclc Tchh Pim2 Kbtbd3 Mlf1 Fgfbp3 Adamts1
Tram1l1 Krt18 Ccn2 Plin2 Hspa1a Phlda1 Zeb2 Ifrd1 Slc22a23 Hmga2 En2 Rnf169 Tdrkh Dzank1 Lpar4 Slc30a4 Dusp4 Tbcel Tagln Csrp1 Lancl2 Eif5a2 Klf6 Nmnat1 Tnfrsf12a
Lef1 Chic1 Ccdc174 Ly96 Irx5 Hs3st1 Rnf128 Tusc1 Pfn2 Trip6 Leng1 Gsn Sqstm1 Atf5 Slc48a1 Thbs1 Ahnak2 Id2 Tln1 Pmp22 Mbnl3 Pgbd5 Micall1 Spred3 Samd4
Ilk Tada2b Cdkn2a Parp12 Cyb5d1 Sycp2 Nbea Ptpn9 Ino80c Tmem59l Crim1 Elovl4 Nfyc Rnf217 Bmper Nxf2 Gyg1 Glipr1 Cpeb1 Gkap1 Crabp2 Dusp5 Eif1b Pcdh8 Cited1
Cebpd Crlf1 Anxa1 Cxcl16 F3 Prkd1 Ddx4 Cpm Tsc22d2 Rassf1 Fam199x Sbsn Btbd18 Tor1aip1 Slc25a31 Insm1 Nckap5 Optn Rbm22 Thap2 Vgf Otx2 Mospd1 Ptgs2 Ankrd34b
Nrip3 Coch Lpp Smad6 Lhfpl6 Stbd1 Ddit4l Sos2 Rlim Klhl5 Perp Gulp1 Cachd1 Rassf6 Crlf2 Cdkn2aip Srsf12 Tead1 Gata3 Atp1a4 Ngly1 Lactb Il33 Ginm1 Bmi1
Myl9 Prrg4 Slc35d3 Zfhx3 Ccdc158 Ccn1 Dynlt3 Ctsh Krt8 Pdpn Tent5a Mfhas1 Mir22hg Scml2 Ahsg Timp3 Lpar6 Pgap4 Hoxa1 H4c2 Sall2 Jun Cebpb Crebbp Ube2j1
Gpc4 Alx3 Amfr Alg13 Cnppd1 Id3 Anxa3 Mrc1 Sdc4 Slc25a24 Procr SOX2-OT Tceal7 Ankrd1 Inafm2 Slc40a1 Gadd45g Tnfrsf13b Itfg2 Sycp3 Phf20l1 Wls Hmox1 Atf3 Sox11
Fgfbp1 Camk2n2 Tafa1 Cd80 Drc8

Down-regulated or lower (276):
Gjb3, Stra8, Ifitm3, Bbs2, Pls3, Poglut2, Ltb, Dicer1, Rhpn2, Tm7sf2, Zdhhc12, Idh2, Sfrp1, Prmt8, Cep164, Ccnd2, Mei4, Clcnkb, Tnfsf13, Cbr3, Myh3, Aim2, Ccnb1, Dpysl3, Mki67,
Chchd2l2, B4galnt4, Ccng2, Slc2a8, Thy1, Mthfd2, Rec114, Klf2, Mfge8, Plaat3, Slc43a3, Emp1, Tenm3, Pgp, Isyna1, Nupr1, Pfkp, Tspo, Tubb3, Sdf2l1, Aurkb, Mrpl41, Smpdl3b, Susd2, Septin9,
Dnajc12, Cela1, Ivd, Ano9, Rnf5, Pdia4, Mettl27, Amer1, Map2k6, Acbd7, Ccdc160, Myo5c, Bcat1, Tcl1, Vwf, Hint2, Fads2, Far1, Tor4a, Fam111a, Prkaca, Pnrc2, Pm20d1, Anp32a, Apobec1,
Mtx2, Tmem191, Cyp20a1, Smtnl2, Pnpo, Aifm1, Itpka, Nkx6-3, Slc7a5, Rrm2, Elovl5, Adgrd1, Crip1, Prdm14, Foxred1, Ceacam20, Klhl13, Samd9l, Gprc5b, Ifi35, Lactb2, Lix1l, Lrriq4, Cdc14b, Tmtc4,
Acot1, Mavs, Nqo2, Cep68, Pla1a, Slc15a1, Gsta3, FAM183BP, Cox6b2, Exosc1, Accsl, Bnip3, Rad51c, Stmn2, Cdc25c, Kank4, G3bp1, Rcn3, Calcoco2, Dhcr7, Ppdpf, Gtsf1l, Wfs1, Alkbh6, Fetub,
Gm2a, Sema4a, Mgat4c, Ly75, Pla2g1b, Pdcl, Gpt2, Ak2, Egln3, Nlrp14, Pgk1, Blnk, Ndrg2, Smoc1, Ndrg4, Klk1, Rpl39l, Calca, Rlbp1, Tmem160, Got1, Tpi1, Ebp, Phyh, Ppp1r1a,
Sptssa, A2m, Cyp39a1, Aldh18a1, Dhx16, Phgdh, Iqcg, Tubb2b, Eif3i, Wbp1, Rdm1, Ube2c, Zbtb8b, Plac8, Capsl, Aass, Ooep, Rnf145, Chac1, Ergic1, Pecr, Egr1, Hopx, Pdcl2, Slc47a1,
Ssbp4, Myl7, Gna15, Edf1, Kyat3, Smarcd3, Fbxo17, Snrnp25, Fam25a, Tmem45a, Pdk3, Inhbb, Rab34, Mep1b, Acat2, Hhex, Tekt1, Rec8, Pgghg, Klhl10, Pck2, Actn3, Slc25a1, Lamtor4, Kdm4a,
Ilf2, Slc7a1, Arrdc4, Iars1, Mpnd, Pycr1, Pramel13, Acsl3, Myh14, Chsy1, Slc39a4, Hsp90b1, Gpx7, Pdgfrb, Ankrd37, Tulp2, Csad, Cpt1a, Tmem256, Polr3gl, Cdc6, Myo1f, Yif1a, Nanog, Atp10d,
Brwd3, Cyb5b, Arrb1, Ier3, Gjb5, Psat1, Mtap, Echdc2, Ccnd1, Dnaaf4, Morn4, Fgf17, Psph, Hmgn5, Dnd1, Htra1, Phpt1, Gstm2, Cdc25b, Cks1b, Rfx5, Ttf2, H3c2, Dhtkd1, Lrrc8d,
Cetn3, Tk1, Aurkc, Cetn2, Psme2, Cox7a1, Pttg1, Pimreg, Rccd1, Nt5c, Ccnb2, H2ax, Stard4, Acaa2, Igfbp2, Commd10, Ceacam1, Sapcd2, Ehhadh, Tsix, Hspb6, Lefty1, Ccdc89, Manba, Notum,
Slc11a1
